bufexamac
Homo sapiens, DSigDB

Evidence: expression signature from Connectivity Map microarrays

Up in HL60 cells (1):
APP

Down in MCF7 cells (1):
ZNF652

Down in PC3 cells (4):
- ADRB2 (adrenoceptor beta 2)
- SERPINE1 (serpin family E member 1)
- CCN2 (cellular communication network factor 2)
- PEG10 (paternally expressed 10)

Up in PC3 cells (1):
CD55
